Gene list: CPC001 HA1E 6H-homoharringtonine-10.0
Species: Homo sapiens
Database: Enrichr library LINCS L1000 Chem Pert
Set type: genes differentially expressed after treatment with a drug or compound
Resource: https://clue.io/

Up-regulated or higher (152):
ABCA5, ABCF2, ACTG1, ADAMTS7, ADCYAP1, ADO, ADRA2A, ADRA2B, AIF1, ALDH7A1, ALDOC, AMACR, AMDHD2, ANGPTL2, ANKRD17, ANXA11, AP2S1, APMAP, APOE, AQP1, ARAP3, ARHGAP33, ARHGAP35, ARID5B, ARL6IP1,
ASGR2, ATAD3A, ATP2B3, AURKA, BAP1, BAX, BCLAF1, BHLHE40, C11orf71, C6orf62, CA4, CACNG4, CALU, CCDC59, CCKBR, CCL25, CCND2, CCR6, CCR9, CD33, CD3G, CD4, CD44, CDC14B, CDK11A,
CEP164, CERS4, CGGBP1, CIAO3, CLPTM1, COMMD10, COMMD4, CREBBP, CSF3R, CTRL, DDAH2, DDX28, DHRS12, DLEU1, DNAAF2, DNAJA3, DPAGT1, DR1, DYRK1B, DYSF, EDA, EHD2, EI24, EN1, ENPP1,
ESR1, EZH2, FAM149B1, FAM174C, FBXL12, FOLH1, FOXC2, FOXJ3, FRY, FZD8, GABRB2, GALNS, GALNT2, GARRE1, GGA2, GGCX, GLRA3, GNAT1, GPC1, GPR107, GPX3, GREM2, GUCY1B2, GZMA, HDAC6,
HFE, HLA-DRA, HNF4G, HOMER2, HOPX, JPT2, KCNK5, KCTD5, KIF5C, KLHDC8A, LAMA2, LAMA4, LOXL3, LRPAP1, LSM14A, MVB12B, NALF1, NASP, NFIB, NOX4, NPM1, NR1H2, PAGR1, PAX8, PGM5,
PIP4K2B, PPP1R17, PPP2R5A, PRCP, PSMA2, PTPRF, PWP1, QKI, RAB3GAP2, RAD50, REG1CP, RGS2, SH3BP5, SYK, TAF1A, TAOK1, TCF3, TMEM230, TRAM2, UBE2C, UBQLN2, UBTD1, UTP14A, VAPB, ZNF839,
ZNF93, ZNRF4

Down-regulated or lower (167):
HLTF, TP53BP1, IGHM, COL16A1, DNTTIP2, ATP8A1, CALM1, ZSCAN2, EIF5A, ZSCAN5A, CLEC7A, ATF4, ARHGAP33, ELK4, IFNGR1, PPFIBP1, ME2, PHC1, CLEC4E, ADAM28, IQCH, EP400, AKAP7, ADD3, CYP2C9,
PPP2R5D, CPNE6, ALDH9A1, AMZ2, ASB8, COL4A3, CR2, STIMATE, DDX3X, ACTL7A, MAN2B1, CACFD1, PPID, ABI2, IL27RA, ARAP2, ABCF3, CRELD1, RETREG2, AAGAB, FUBP1, CTDP1, CBFA2T2, HNF4A, EGFR,
EIF4G3, RFX5, CCL19, ARHGEF16, RITA1, ATF7IP, DBR1, CRY2, FASTKD1, COL18A1, CTSD, CACYBP, APPBP2, USP14, ZNF783, AJAP1, DTNA, EVA1B, ZFAND5, IDUA, ACAA1, IGSF3, RECK, ALDOA, OLFML2B,
SGCB, CHIC2, DACH1, FXYD7, HBS1L, CABP5, HMGN5, CYP2E1, NUS1P3, MEST, CNTNAP1, HSPA1L, BLOC1S1, BBX, CACNA1F, CPA1, MAPKAPK2, PDE4DIP, GGA1, CHD3, ADO, PAPPA2, GM2A, EFNB1, HDLBP,
HLF, TALDO1, PPIC, PXN, NAXD, NUP133, HSP90AA1, MELK, DCK, YTHDF1, DNPH1, CD86, CRB1, CRAT, HNRNPDL, GABRR2, HAVCR1, ALPL, DICER1, COX7C, ARHGAP35, ARL4D, SBSPON, CCNA1, TRIM2,
SPDL1, PTPN13, IGF2R, ADH5, DAPK1, ZNF638, BABAM2, CPA2, GAPDH, ABHD6, FOXM1, MAPKBP1, CYP2A6, GSDME, CEP72, PUM2, DLGAP1, CD8A, ALDOB, LAMB4, AICDA, ZSWIM1, CHL1, COPB2, BHMT,
CLEC1B, CRYBB1, ZNHIT2, CRYZ, CASC3, MFNG, HSD17B12, KNL1, CD52, DSP, PROM1, DYNC1LI2, ETV5, GPR161, TANC2, PMM2, TWF2
